Organism: Homo sapiens
Source: Harmonizome dataset LINCS L1000 CMAP CRISPR Knockout Consensus Signatures
Set type: gene perturbation
Association: gene-gene associations by differential expression of gene A following perturbation of gene B
Measurement: gene expression by L1000 assay

Increased expression (250):
RPS4Y1, RARRES2, CHKB, AURKB, HSPB1, TMEM158, EVI2A, MMP1, LAPTM4B, LY96, CLEC2B, LRRC15, IFITM3, EIF1AY, KDM5D, HOXB2, CAMK2N1, RIPOR2, LOX, BEX4, SAMSN1, TMEM14B, HSD11B2, RPA3, AK4,
PEG10, CXCL10, TGFB1, TNNT1, ALDOA, KLK5, ALB, MDFIC, NDFIP1, JCHAIN, LPAR6, NREP, THBS2, ZDHHC4, DEFB1, LGALS2, CEL, RGS10, PDP1, BTG3, GAMT, CD200, CDC20, PSMD10, SST,
POLR2I, CXCL9, MMP11, CA2, NFKBIE, ATP6V1D, BIRC5, THY1, RANBP1, CREB1, RPS5, INHBA, PCK1, ASPN, PFN2, BCL11A, CD52, MB, IFNAR1, PLK1, FOLR1, LRRC17, IDH2, POSTN, MAL,
DNASE1L3, COL3A1, CFB, FST, KLHDC3, HTRA1, SPTSSA, ETFB, APOBEC3G, GIMAP6, SPON1, CRIP2, ZEB1, SH3TC1, TPM4, RGCC, ZNF91, IDO1, SKP1, DCK, HPRT1, CXCL13, RNASE6, RSL1D1, DNAJA3,
IFRD2, EMX2, RASGRP1, DLEU1, GUCY1A1, LGALS13, COA3, GUK1, CITED2, PDE2A, ST6GAL1, ARID4A, LST1, BEX3, RTN2, LAGE3, ECHDC3, LYPLA1, NNAT, GGH, TMEM14A, UGP2, POLB, SULF1, GNG10,
HDAC9, IL10RB, GCHFR, GOT1, YIPF5, APOH, STAP2, MRPL40, CEACAM1, TIMP3, LTB, MAT2B, DCXR, NDN, AHSG, POP4, PEG3, TFDP2, ENPP2, GSTO1, LYPD1, ARMCX2, NPY, COMMD8, FCER1A,
FASTKD1, TDO2, ZNF544, DENND2B, SERPINA7, SIVA1, ITIH2, CYTIP, IQGAP2, CORO1A, MT1G, IFITM2, PRKAR2B, CD74, PTPN7, SELENOP, RWDD2B, CCNC, SNRNP25, NHERF1, PPP2R3C, LCN2, PDLIM7, ORC4, STYXL1,
TFR2, RTP4, ASGR2, DOK5, GNAO1, HAT1, CCK, DUSP2, CISH, MRPL12, NDUFAB1, UGT2B17, KLF9, NDUFB5, SOCS5, LSM2, DGUOK, RCAN2, DHRS1, PSMB3, DCUN1D4, ASH2L, VBP1, COPS4, MMP13,
ACVR1, MED28, UQCRFS1, CCDC85B, CYBRD1, CACNA1A, HNMT, ZG16, MRPL19, PLVAP, PRKACB, BHMT2, WDR7, ZSCAN18, APOBEC3B, UBE2C, CHMP6, CD48, EXOSC4, TGFB3, ADM, TRIM13, MFAP2, ATP6V0B, HBD,
TTLL1, WFDC2, ID3, VNN1, PCP4, GIMAP4, TXNDC9, EXT1, MICAL2, SUGCT, FXYD2, ATP6V0E2, SLC66A2, AMBP, PLPBP, LSM1, GCH1, CCR5, SIRT3, SCGB2A1, TUBA4A, SIRT5, GREM1, SOCS1, SRD5A1

Decreased expression (250):
S100P, AGR2, XIC, IRS2, TCN1, HOXC6, PCDH9, APOD, TIMM17B, TFF1, PTCH1, SMC1A, LRP4, TENT5A, TGFBR3, CEACAM6, GPRC5A, S100A11, CXCL5, CFD, NTRK2, MYH11, NOTCH2NLA, APLP2, RET,
TSPAN8, CACNA1D, IFI27, FABP5, TFF3, NEAT1, PCSK5, SCGB2A2, TIMP4, BHLHE41, KCNJ16, SLC12A2, CEACAM5, ARGLU1, PPARG, TMEM100, NLGN4X, ARHGAP6, LAMP1, HMGCS1, FXYD3, CD320, PNISR, ADO, SYT1,
ANXA3, CST3, SYNM, GALNT7, FERMT1, MAOA, KBTBD11, TACSTD2, TESC, TCIM, GOLGA8A, ADIRF, GOLGA8H, PHIP, S100A10, CXCL8, PTPRN2, SERPINB5, FA2H, NFIB, VCL, VLDLR, GPX2, ATP1A2, TAF1D,
INSR, LGR5, OFD1, DDX3X, ITGB4, GLDC, MSLN, NDNF, RARRES1, GAREM1, MATN2, ATP1B3, LAMC1, LAMB1, PSD3, TJP2, TRIM29, SYBU, AHNAK, CSTA, CDH17, HSPA1A, YBX3, RBM26, ABCC3,
BCAS1, AKAP12, ME1, CNTN1, AQP4, TFPI2, PLTP, TNFAIP2, KLF4, HSPB8, SRRM2, ZNF721, GLUL, LIPG, MAP7, DSC2, BMP7, PPM1H, SCD5, TRIM9, CTBP2, SLC75A1, COPS7A, MYBPC1, RBM6,
TKTL1, UPF3A, ZFC3H1, MGP, VPS28, SPTBN1, CTSE, INSL4, KRT13, FOXJ3, HSPA5, DDX5, SCPEP1, SRC, BASP1, PLCB4, HNRNPA2B1, NBPF10, SPRR3, SLC30A1, ACKR1, CD81, TNFRSF10B, NTS, TMEM255A,
KLF5, FBP1, EIF2S3, SYNE2, SEMA6A, XPO7, DKK1, CCL18, PIR, SLCO1B3, NCOA6, SNX1, FLRT3, TACC2, DTX4, TP63, RPS26, ABCG2, SERPINB4, FOXE1, SRSF5, ZNHIT6, ZFP36L2, HSP90AA1, PGC,
VPREB1, ABLIM1, FHL1, ZNF160, KRT7, HAUS2, RBM34, RGS5, LONP2, DUSP4, SNRNP70, PLAAT3, VAMP8, FBXW12, UBA1, DSG3, PRSS3, DDX21, CYP24A1, COL14A1, HGF, NUDT9, SCD, ACSL6, DHRS2,
MYO6, MAP9, SEMA5A, GPD1L, AQP1, CSAD, DTNA, SPINK1, NOTCH2, CYBA, TIMP1, DCLK1, FGFR3, EIF6, MKNK2, PRRC2C, KAZN, HEATR1, SMARCC2, RNASET2, PSCA, SAMD4A, HS3ST1, SIK1, UPF3B,
HSP90B1, PIK3C2B, MARCHF3, SLC35A2, LUC7L3, TBX3, DKFZP586I1420, LRP1B, MUC5B, MTCL1, CHMP2A, HIP1R, PBX1, S100A4, BRD2, ANXA5, UST, PLLP, LGALS3, MARCO, SMARCA2, OLFM4, TGM2, PABPC3, PLCB3

Gene set: TLR8
toll-like receptor 8. The protein encoded by this gene is a member of the Toll-like receptor (TLR) family which plays a fundamental role in pathogen recognition and activation of innate immunity. TLRs are highly conserved from Drosophila to humans and share structural and functional similarities. They recognize pathogen-associated molecular patterns (PAMPs) that are expressed on infectious agents, and mediate the production of cytokines necessary for the development of effective immunity. The various TLRs exhibit different patterns of expression. This gene is predominantly expressed in lung and peripheral blood leukocytes, and lies in close proximity to another family member, TLR7, on chromosome X. [provided by RefSeq, Jul 2008] (NCBI Entrez Gene Database, 51311)
Link: https://ncbi.nlm.nih.gov/gene/51311
